Set: Daprodustat
Species: Homo sapiens
Database: Enrichr library LINCS L1000 Chem Pert Consensus Sigs
Set type: genes differentially expressed after treatment with a drug or compound
Resource: https://maayanlab.cloud/sigcom-lincs/#/Download

Up-regulated or higher (245):
MMP1, MARCKSL1, PEX11A, TNIP1, PFKFB3, P4HA2, PRKCB, SAP30, FABP7, TSPAN8, KDM3A, SLC6A8, PNMA2, PIK3R1, SCD, TNMD, GSTM3, PFKL, LOX, GBE1, FKBP1B, KLHL24, PGK1, FGFR3, TYMS,
DHX40, MAGED1, FLG, DCTD, COL11A1, TPI1, ZNF12, DDIT4, OPN3, PRDX4, EGLN1, ACKR3, GYS1, PGAM1, ZNF432, VEGFA, LPIN2, XPNPEP1, HOXB2, SPP1, MME, RGS4, GSPT2, CD81, IRF2,
GPI, ARL6IP1, MXI1, NRGN, GOLGA8H, CTSE, NDUFC1, GABBR1, SPINK2, KLF5, FAM13A, MPI, FADS1, RNMT, APOD, DIO2, SEC24A, COXFA4L2, TNS3, MMP9, TCAF1, CRIP1, GSTP1, PTTG1IP, VKORC1,
MXRA7, CHSY1, FAM131A, MT1X, HK1, SIDT2, DMD, KLF10, YEATS2, ARHGEF4, NME4, DPYSL2, ZNF185, ALDOC, RNASET2, SPAG4, LEP, TF, HK2, BTG1, ANGPTL4, BNIP3, PRKCZ, SLC44A4, BHLHE40,
AOC1, NDRG1, CYBC1, RUNX3, WDR45B, ZMIZ1, SUV39H1, SORBS3, ITM2C, CCN2, LSM5, MEOX1, BIRC3, PLOD1, LY6E, LDOC1, SERPINB5, NARF, SLC9A6, GOLGA8A, SLC2A1, FOLR1, RLF, DEGS1, POLR2H,
SH3YL1, PIM2, ADM, PNRC1, TBL1XR1, HOXC10, PFKP, SLC2A3, RPS4Y1, AKAP7, BHLHE41, TCF4, ENO1, S100A4, VEGFB, STC1, SPCS3, ADD3, PPFIA4, HOXB6, SLC16A3, MSMB, FHL2, SLC1A1, RAB40B,
NFIL3, ABCC5, CHST2, NEDD9, ZNF274, EGR2, MIA, PGM1, MMP12, EFNA3, HOPX, LDHA, MATN2, SFXN3, PLD3, CA9, ING2, SPOCK1, SCGB2A2, NTRK2, ALDH2, CTSB, LOXL2, CRIP2, HOXC6,
TMEM45A, RAB33A, LGALS8, AFF1, IL2RG, KRT19, PLOD2, NPY1R, WDR7, GDE1, KRT17, DSG1, TFRC, IGFBP3, HILPDA, SDC2, GREB1, PROM1, DUSP3, TSPYL5, VLDLR, DSP, ANKZF1, SEC61G, ANP32E,
INSIG2, ISG20, HSD17B2, METTL9, TFF3, ENO2, CDK19, JMJD6, FAM162A, SLCO4A1, PDK1, CXCR4, CSTB, P4HA1, PKM, PDZK1, DPYSL4, TMEM158, PCP4, SLC31A2, CEACAM5, LAMP5, RBP4, AK4, EGLN3,
NRN1, AREG, FADS3, FUCA1, ALDOA, LAMB3, ERO1A, RALGDS, BNIP3L, PLIN2, PAM, NUSAP1, RORA, DDHD2, ZNF652, SCGB1D2, HEPH, CCNG2, CLDN3, PGRMC2

Down-regulated or lower (239):
SMARCA1, RAB13, TPCN1, CD40, ABCG2, SMC6, IGFBP4, ADA2, MAN1C1, SPRED2, NOP2, MAFB, SRC, DKK1, DACH1, RCAN2, DDX10, BUD23, CTSG, ADGRL2, CASP1, DDX39A, ASNS, ACAT1, ACP6,
TRMT1, CYP4B1, IFITM2, SERPINH1, DGKD, HSPH1, CHST15, TSPAN4, CLC, HEBP1, C3, KLK10, CHEK2, CXCL12, GSAP, FOXF1, MFAP4, GNA13, NQO1, FABP4, IFFO1, CD93, PDP1, GIMAP4, LCN2,
PSMB8, FBLN1, PYCR1, NPRL2, MNDA, TUBB2A, MRPL48, RIOX2, C7, SLC7A8, ATP6V1D, BZW2, DDX21, TRIB3, GSTZ1, SVIL, CSRP1, KRT13, RPIA, PSAT1, FBN2, FOSB, GYPC, IFITM1, MLPH,
TM6SF1, TDO2, AIMP2, S100A8, CA2, MTHFD1, SEC13, ST6GALNAC5, MRPL15, DDIT3, ELANE, KCTD12, BAG2, SERPING1, CORO1A, NME1, RHCG, CYBB, ACTG2, PLN, CHI3L1, AKR1B10, GOT1, REEP5, ARMCX2,
RRS1, HMGCS1, MS4A1, CTSL, ALDH6A1, HSD17B10, TGFBR2, SERPINE2, TBXA2R, CD83, NES, PHLDA1, CDC20, CFB, SEMA3A, EML4, ZHX2, CHAC1, PABPC4, WLS, LRRC17, VAT1, PUM3, BCAT1, ZNF423,
CTPS1, THBD, GOT2, ACTN1, CNIH3, CRABP2, BEX3, HAL, RUNX1T1, SLC7A5, PSMB4, SCML1, UBE3B, WDR74, MRPL24, GASK1B, NR4A2, DIRAS3, CXCL10, LTA4H, ACOX2, PNP, RFC2, F3, ANXA1,
GRB7, RAB27A, SLIT2, RNF167, EMP1, SERPINB2, ALDH1A1, PRTN3, SET, KCNS3, ODC1, USP18, SQSTM1, SSX1, SLC3A2, TBC1D31, ARNT2, IFITM3, TARBP1, AMMECR1, DDX42, C1QBP, MPO, RRP12, PDHA1,
NRP1, ENTPD1, TBC1D1, SHQ1, EIF2B3, HLA-DQA1, ALDH1A3, KYNU, CSTA, CD48, ACSS3, MRPL3, GSR, RAB21, EREG, AHSA1, NQO2, CRABP1, UNC13B, PITX1, RAB23, NOL11, DOK5, FKBP4, S100A7,
NOP16, ARF4, MXRA5, PDLIM1, ANO10, HTRA1, HACD1, ALG8, OLFML3, LRPPRC, PAK1, FAH, PDZD8, TP53BP2, RFTN1, S100A9, PCCB, CFI, PCOLCE, APOBEC3A, ROBO1, ASS1, RGCC, SPRR3, ASAP1,
ALDH3B1, SERPINB1, HNRNPC, GPD1L, DEFB1, AKR1A1, POPDC3, PBX1, EHBP1, STXBP6, HDGFL3, SLCO2A1, SELL, EXOSC5
